calcitriol 5280453 human GSE52819 sample 3126
Homo sapiens, Enrichr library Drug Perturbations from GEO

Study: GSE52819
Set type: genes differentially expressed after treatment with a drug or compound
Resource: http://www.ncbi.nlm.nih.gov/geo/

Up-regulated or higher (230):
ABCB1, ABCB4, ABCD2, ACSL1, ACVR1B, ADA2, ADAM28, ADAMDEC1, ADAMTS1, ADCY1, ADCY8, AGPAT4, AGPAT4-IT1, ALDH1A2, ALOX5, AMY1A, AMY2B, ANKRD22, APBB3, APOO, AQP9, AREG, ARNT2, ARSG, ASAP2,
BCAT1, BCL2, BCL2A1, BCL2L11, BHLHE41, C3orf52, CAMP, CARD19, CCDC50, CCL20, CCR1, CD14, CD226, CD274, CD38, CD52, CDA, CEBPB, CEMIP, CFLAR, CHST15, CITED4, CLEC5A, CLIP4, CLMN,
CLYBL, CMYA5, COX7B, CPEB4, CPM, CR1, CRISPLD2, CXCL1, CXCL8, CYP19A1, CYP24A1, DAAM1, DCSTAMP, DDIT4L, DECR1, DENND6B, DLGAP1-AS1, DNASE2, DPF3, DPP4, DYSF, EFL1, EFL1P1, EGR2, ELL2,
EPAS1, EXOSC5, EXT1, FAM135A, FAM162A, FAM217B, FAM86C1P, FAM86DP, FASTKD1, FBP1, FCAR, FER1L6, FN1, FZD3, G0S2, GABRG2, GASK1B, GEM, GLDN, GNG11, GNLY, GPR65, GRK5, GSAP, HAL,
HBEGF, HK2, HMCN1, HMGB3, HS3ST3B1, HSD11B1, ICAM1, IGFBP3, IL1B, INTS6L, ITGAM, ITGB8, KCND2, KDM5B, KLHL4, LGALS9, LGALS9C, LGMN, LINC01106, LOXHD1, LPGAT1, LRP1, LRP12, LTA4H, MAB21L3,
MAGED1, MAPK13, MARCHF8, MBNL2, MGAM, MIR646HG, MMP8, MRAS, MTF1, MYC, MYCL, NAV3, NCF1, NCF2, NDST3, NDUFAF4, NEK10, NEO1, NFKBIA, NINJ1, NLRP12, NTM, NUDT4, NWD1, P2RX7,
P2RY8, PCDH9, PDCD1LG2, PDLIM4, PEX5L, PFKFB4, PGBD5, PIP5K1B, PPARGC1B, PPFIA2, PRICKLE1, PRKCH, RAI14, RCL1, RHOBTB3, RND3, ROS1, SAT1, SELENOP, SEMA3C, SEMA6B, SEMA7A, SERINC2, SERPINB1, SERPINB9,
SERPINE2, SFXN4, SHE, SHISAL2B, SLC11A1, SLC16A6, SLC22A4, SLC31A1, SLC37A2, SLC4A7, SLC7A2, SLPI, SMPDL3A, SNHG28, SNORD59B, SP100, SPATA13, SPOCD1, SPOCK1, SRA1, STATH, STS, SULF2, SULT1C2, SYCP2,
SYTL3, TCP11L2, TDO2, TDRD10, TEAD1, TESPA1, TGM2, THBD, THEMIS2, TLR2, TMC1, TMEM135, TMEM156, TMEM37, TMEM45A, TNFAIP6, TNFSF15, TREM1, TRHDE, TRPM8, TSPAN18, TTC14, TTC39B, UBASH3B, USP2,
ZBTB20, ZFAND4, ZNF281, ZNF385D, ZNF589

Down-regulated or lower (370):
MS4A7 CEP57L1 ARHGAP11A TASL TYMS POLA2 RAB23 ARL6IP6 PBK RTKN2 SANBR SPIN4 RBBP8 GCNT1 GINS1 MTBP CEP55 EEIG2 TAF9B CLCN4 STYXL2 GTSE1 CDKN3 KIT LMO7
PLP2 KIF15 SLFN13 CASP8AP2 CCNA2 GGH NEIL3 KNTC1 MCM6 SMC1B DHFR TLR7 KIF11 MYB BANK1 FLNB SMYD3 VCAN CCNE1 DONSON OR2W3 POLE2 CDC25A PRR5L FANCB
ESYT1 GEN1 CEP128 CCDC14 CD1C DDX11 INA RTTN CDCA2 ANXA6 GINS4 PLK4 SMC2 CYBB FANCC PRR11 MCM2 TK1 NID1 POLA1 WEE1 SPC24 RAD54L SEMA3D MATN2
PRKAR2B KIF23 IL7R CKAP2 FIRRM GALNT12 DEPDC1 DEPDC1B DPY19L2P2 CLSPN EMP2 ITGB3BP FAM111B KLRK1 PKMYT1 SGO1 CDCA7L DEPTOR DUSP3 CENPK CLSTN2 CDKN2C SERPINI1 BIN1 PLSCR4
H2AC14 E2F7 MS4A4A HVCN1 CENPI TICRR MKI67 LIG1 EME1 CENPO RMI1 CX3CR1 CCSAP KIFC1 FOXM1 ITM2C POLQ GMNN SKA1 BTG3 SLC8A1 CYBRD1 PSIP1 ACAT2 MCOLN2
BRCA2 CD300A DIAPH3 TTK RFC2 DCAF12L1 APOBEC3B FLT3 SKA2 TGFBI ORC1 RFWD3 TMEM97 C5 SLC15A2 FGD2 RIBC2 RRM1 ATP1B1 EMP3 OTULINL PHGDH NUCB2 POLE CCL28
SASS6 F13A1 MSH6 MYBL1 OXCT1 MSH2 CEP78 CTSV ZWINT PCNA C5orf34 UBE2T TIPIN TLE1 UNG SORL1 SCIN TRIP13 C3AR1 ZNF695 LOC285847 BUB1B PASK SNX24 FADS2
FANCA CHEK1 FANCD2 RPL39L FGL2 FIGNL1 GINS3 ORC6 NT5DC2 ANLN LOC81691 PSMC3IP XK MYH10 MYBL2 FERMT2 SPC25 ASF1B PRIM2 CASP6 RFC3 CIT KANK2 CENPE DIAPH1
E2F2 CDK2 GAS6 XRCC2 RFC4 HEG1 POLH SLCO3A1 KDELR3 FN3KRP SLA SMC6 CDC45 TESC LOC100133315 PDK4 MOXD1 MCM7 BRIP1 CPED1 NUSAP1 ZNF443 USP1 LOC642846 MASTL
NCAPG2 BRCA1 DNAJC9 TACC3 IGSF6 FEN1 DSN1 BBOX1 POPDC1 ESCO2 NCAPH CNN2 MPEG1 CDK1 CDC7 RNASEH2A DTL SHCBP1 WDHD1 GPR141 MARCHF1 GPSM2 EXO1 TPX2 RAD54B
IRAG2 FANCI CENPQ NUF2 KIF2C STRIP2 DDB2 CHRNA5 EZH2 GINS2 HELLS LANCL3 CCNF ATAD5 DCLRE1B CD180 SLC2A5 CHAF1B TCF19 RAD51 STIL NFATC2 ESPL1 ZGRF1 FANCG
CDCA5 SLC12A8 MGAT5 TIMELESS DSCC1 HCK ATP10A ZNF850 RACGAP1 CDCA7 CPT1A PTPN14 MYO1G C18orf54 MMS22L NDC80 BLM PLD1 MELK PARP2 SPAG5 CDC25C ADGRE1 CENPU FADS1
BLVRA RAD51AP1 AUNIP H2AC21 HJURP RFC5 MAGI3 FCGR2A DDX12P CSPG4 KATNAL1 ITGA7 CENPF BRI3BP CNTN4 CACNB4 STXBP5L E2F8 PGA3 IFNGR1 FANCM TMEM106C C1orf21 DLGAP5 USP18
TSPAN2 KLRC4 POGLUT3 ATAD2 LMNB1 CCNE2 ERCC6L TOP2A MCM8 MBOAT2 MCM3 UCP2 PCLAF PRIM1 C1orf162 ZNF789 FBXO5 CHAF1A PHF19 KIF4A PRC1 FPR1 WDR76 CKAP2L RRM2
PARM1 MCM10 CDCA8 MCM4 MCM5 GJC1 CDC6 LOC1720 DHRS9 CCDC15 UBR7 ZNF367 FANCL KNL1 CLGN KCNMB1 BUB1 KLF4 TTF2 LRRCC1
